# cetuximab DB00002 human GSE61495 sample 3136

Organism: Homo sapiens
Source: Enrichr library Drug Perturbations from GEO
Set type: genes differentially expressed after treatment with a drug or compound
Resource: http://www.ncbi.nlm.nih.gov/geo/

Up-regulated or higher (82):
ACOX2, ADISSP, ALG1, AP1S1, ARHGAP22, AURKB, BARX1, BOP1, C1orf53, CDC45, CENPM, CHAF1B, CHST4, DDX39A, DYNC2I2, E2F2, EXOSC5, FOLR3, FOXM1, GAL, GINS2, GINS4, GRWD1, H2AX, H4C3,
HAS3, HASPIN, HOXD13, IGFBP3, IMPA2, KLHDC3, LHX2, LIG1, MAP6D1, MAPK12, MARCHF4, MCM2, MESP1, MRTO4, MXD3, NOD1, PAM16, PAQR4, PFAS, PLCD3, POLD1, POLD2, POLE, POLR1G, PRADC1,
PRMT1, PTDSS1, RFLNB, RPL29, RPS26, SCARNA18, SGTA, SLC16A2, SLC25A19, SLC5A6, SNAR-A1, SNHG9, SNORA67, SNORA9, SNORD4A, SNTA1, SNX12, TEDC2, TMEM106C, TMEM11, TMEM177, TMEM41A, TOMM5, TTLL12, TUSC1,
TYRO3, UQCC5, VOPP1, VPS4A, WDR55, YDJC, ZNRD2

Down-regulated or lower (518):
NT5C2 LRPPRC GNL2 DSG2 RPS6KB1 PTBP3 YPEL5 HACD2 NKTR RAPGEF2 MKLN1 ESYT2 SPRED1 EIF4A2 AKR1C3 EFR3A ZDHHC6 EHBP1 ERO1A YME1L1 ARHGEF6 BUB1 GOPC SLC38A1 IGF2BP3
RFC1 FAM13B CEP192 KPNA4 PARP14 AP3M1 CLIP4 TBK1 TTC14 POLR2B TOP2A ZNF22 SLFN5 DDX18 UBXN2B CDK19 TRA2B DNAJC13 DOCK7 SPAG9 CLINT1 LSM14A HNRNPA1P33 DCP2 TENT2
EFHC1 LTV1 RNMT CAPRIN2 EFCAB14 EPM2AIP1 RAI14 SRSF6 RALA EIF2S3 ANGEL2 KIF11 IDH1 EML4 ACBD3 HSP90B1 SLC71A3P PNISR CCDC14 CKAP5 KCTD3 NOL11 RAB3GAP1 COPB2 IFI16
SGCE TBC1D15 NUSAP1 TMEM245 HSD17B12 AIDA SLC38A2 SDAD1 WDR75 CENPF IREB2 PROS1 DCBLD2 ZNF770 SAR1A VMP1 FILIP1L RBM17 HSPA9 PTPRK PSME4 CEP95 YIPF6 HNRNPA1P10 ZNF486
ZDHHC17 IDI1 LAMP2 CYBRD1 FKBP14 SPIRE1 IQGAP1 NCOA4 AK3 NUCKS1 RB1CC1 AGPS XPOT EIF4B ALPP PAFAH1B1 CHURC1 SLTM ZNF738 ZNF217 GPX8 MYO9A RABGAP1 NFIB METAP2
LUC7L3 MSH6 VEZF1 ITPRID2 UGDH HECTD1 RPL22 ANXA1 RAB3GAP2 TWSG1 ANKIB1 HMOX1 CLDN12 NABP1 GCLC HSPH1 VPS26A FNDC3B VPS8 ARPP19 SUPT16H CLDND1 SRBD1 SDCBP UBR2
GLO1 MAGT1 TMEM123 DDIT3 FAT1 SKIC3 STRN3 DHX15 FAM111A MRPS10 IL13RA1 STX12 ATP6AP2 KBTBD2 SPP1 HERC4 EPRS1 IARS2 C2CD5 EFEMP1 UBXN4 BTAF1 TENT5A PAPOLA ARID5B
CLTC COL5A2 ZBTB20 ZZZ3 DMTF1 SLC30A9 PLRG1 HMGCS1 DNM1L SLMAP ZBTB33 TOMM20 SERBP1 TAX1BP1 RAB10 TCF12 OPTN PSMD1 FBXO11 CCT8 LZTFL1 REEP5 UFSP2 RAB8B PCNP
WAC MPDZ MKX EDRF1 MYOF TOP2B APPBP2 STC1 OSBPL9 NRDC TXNIP UHMK1 PGM2 KLHL24 WDFY1 USP24 LPP PPWD1 AASDHPPT PLEKHA1 BCAT1 C5orf15 SETD2 ZFP90 CEP350
CETN2 RIOK3 PUM2 TCEAL9 ZMPSTE24 MTDH ERLEC1 TAF2 ATP6V1A GOLGA5 SRP72 CEP44 ZFR NUP133 TARS1 CAP2 CUL2 TMED7 PCMTD1 RBM25 CEP55 SMIM14 DDX46 PTAR1 LRRC37BP1
BIRC2 RND3 YAP1 MAP4K5 HNRNPDL TRAM1 PTGR1 CAND1 RABGGTB CHUK IFNGR1 STC2 DHX40 OGT COQ10B MTX3 ZFHX3 NIPA1 MYL12A ZYG11B NR0B1 SIX4 EIF2A IL13RA2 ZMAT3
BLOC1S6 DNAJA1 MBNL2 CXCL8 RNF20 JKAMP AP3B1 AEBP2 KIF5B ZNF518B CDK7 KTN1 LOC729603 YTHDF3 COPB1 MSANTD4 GFM1 DENND5B MAPK6 USP34 ABCA1 SLC30A7 HPS3 ZNF106 SMARCE1
PNN PLOD2 CXCL2 LEPROT RSPRY1 KLF9 PRKAA1 RTCA NUFIP2 ATF2 DYNC1LI2 PLS3 ASXL2 RESF1 ZNF252P TTC17 ACTR3 HNRNPR SMARCA1 OGA TFRC FERMT2 DARS1 NMRAL2P DNAJC10
SRPK1 TIPARP NUBPL U2SURP UGGT2 DPM1 PLD1 FXR1 SEL1L3 RABEP1 TUG1 CPNE3 SPDL1 NUP107 CPD SAT1 NIFK CHD9 CRYZ CALU SNX2 LIMCH1 LARS1 YES1 CXADR
DDX50 PJA2 RAB22A ELOVL6 PRMT3 FANCI TOPBP1 ACTR2 DENND10 RSL1D1 MTMR9 BNIP2 KIDINS220 TIA1 VPS4B CANX SSR1 DDX21 ELAPOR2 FUBP3 CDC40 CAB39 OSGIN2 HNRNPH3 TMEM181
DDX10 PTPN11 ACSL3 CSPP1 IFIT2 UBLCP1 HEATR1 ANKMY2 SHTN1 HERC1 RHOBTB3 ABRAXAS2 POGLUT3 LANCL1 GGNBP2 PURB TMEM87A PCM1 TJP1 HSD17B7 METAP1 NUP160 CPSF3 CDK6 GDI2
ST13 UGCG TRPC1 FRMD6 GFPT1 KNTC1 NFE2L2 TM9SF3 THAP12 TRAPPC8 PAM UBE2N AOC4P VPS41 UTP14C INSIG2 UBE2Q2 RO60 EIF2AK2 ZNF281 DYNC1I2 KLHL42 RLF HNRNPA2B1 KAT6A
CLDN1 EIF3A TXNRD1 LIPA PCCA GOLGB1 ARL8B TBCK NIPSNAP2 ASNSD1 PARP4 HSPA5 CEBPG ADAM9 PRRC2C CNOT2 SRP54 PIAS1 HMGCR PKD2 MFAP1 SUZ12 PCNX4 XRN1 DOCK10
DPY19L1 UBR5 SIRT1 API5 WASHC5 MANCR MIR100HG VPS35 DECR1 NIBAN1 ZBED5 GOLGA6L6 HSD17B4 MBD4 ERAP2 ACER3 ZSWIM6 PSMC2 ITGAV LRRFIP1 LMBRD1 ADAMTS6 PAQR3 WDR19 SCG5
ZFAND5 LLPH USO1 ECT2 IL1RAPL1 PPAT NARS1 MIS12 LTA4H MAP3K20 CCNL1 RAMP2-AS1 NT5E FNBP4 AKAP13 IPO8 XPO1 CLIC4 SCARB2 HIF1A NCAPG PRKAB2 BNIP3L RIMOC1 GTF2F2
ANO6 MANBA GTF3C3 HS2ST1 OCIAD1 ZRANB2 NACA4P FLRT2 HSBP1 LIMA1 ZUP1 NCKAP1 SERINC1 ARHGAP21 TMEM41B SYNJ2BP CERS6 CLK1

Study: GSE61495
